Organism: Homo sapiens
Source: Enrichr library L1000 Kinase and GPCR Perturbations
Set type: genes differentially expressed after knockdown, knockout, mutation or overexpression of the named gene
Resource: https://clue.io/

Up-regulated or higher (300):
SCIN, CLTCL1, BCO1, ZFYVE9, TNP2, REN, SLC16A8, ZNF721, SHROOM2, DRD1, CASP6, EFCAB6, HP, FGF2, KCNG1, RAP1B, INTS1, TBX1, ZNF287, DUX4L8, C1orf54, FGF22, MTM1, TMEM74B, PLCG1,
PSPH, ADAMTS20, ANKFY1, RPA4, RBM4B, RGP1, H3C6, ADAMTSL2, GPR162, RPL7, CAMK1G, CEBPZ, UPF1, GYG2, HTR7, DOC2A, ALDH5A1, DLX6, PHKG2, RIBC2, DNAH9, ASMT, TEFM, SLC6A9, VPS53,
PNMT, SS18L1, FABP6, DMPK, CCT8, CNOT2, COPE, BTF3, ZNF205-AS1, RPL35A, MAD1L1, IL17B, CRELD1, HRH4, TTLL5, ST3GAL1, LOC100294145, TSPAN2, PNLIPRP2, OSBPL2, CEP152, H4C13, CHAT, C1orf50, VSX1,
TREH, PARP4, LIMK2, GPR32, MAPK4, POU4F3, PPY2P, ZNF471, COL19A1, LRRC19, SLC31A1, CDC25C, PCNX4, IDUA, FZD8, KLHL29, S1PR5, NDUFAF7, DIP2A, C5AR2, GUCY2D, RADX, GTF3C4, GAD2, ADAM18,
MYO15A, RFX2, PEX5L, PLA2G2E, ETV6, RGS12, HYI, LARP7, MYO1F, VPS9D1, OR3A1, FAM168B, GPR6, DRC11, RNF32, ZBED4, ETV2, PCDH11X, PRMT8, H2AC15, ADCY9, SCMH1, DVL3, HNRNPC, RTL10,
SCNN1G, SPAG11A, KRT12, RPUSD2, TMEM177, ADRB1, OR7C1, KIF2A, HTR7P1, MAGIX, TPM4, ADCY10, SOX1, TIMM22, RPL24, CACNA1E, CEBPE, RPL28, ZBTB7C, PIP4K2B, BBS7, SIM2, RAB33A, PPEF2, IFRD1,
BTC, BICDL1, IRGC, PSG3, LPAR4, KLF17P1, TXNL4B, RPL13, GPATCH2, PJA1, RPL29, SOX17, PDE12, CDADC1, CSNK1D, ZNF768, NRSN2, ANXA10, CA5B, WNT1, DYNC2I1, GRIA3, ACTL7B, HEXA-AS1, MAPRE3,
MSI1, OR2H2, MACF1, PCDH11Y, FAM117A, PITX2, WDR45B, WIPI1, PSMB7, GOLGA6A, RCAN1, MUC1, ARSD, ZNF362, SEC14L4, ZNF124, MAML3, NCOA1, DCAF4, CNOT4, THOC5, KLHL21, MAX, MYH1, SLC13A1,
ALDOC, RPL3, ALOX15, ESRRB, CDKL1, CAP1, FTO, MYO7A, CPSF1, NF2, ZCCHC14, ZXDB, GH2, MLLT1, TGFB2, DDX4, NBR1, KRT33B, PSG6, CENPE, GRTP1, RAB3B, QTGAL, FAM224A, YIPF4,
GPR85, PGR, SLC52A1, FRMPD4, GNAO1, RGR, H2BC3, RPS3A, CLCNKB, SMG7-AS1, CBR1, RNF34, HGS, CDH7, PSMA6, GAPDH, FOXB1, LOC92249, PRKD1, UBXN7, STYK1, FCAR, TRPM4, RPS6, WRNIP1,
GJA9, TXNIP, PLAUR, GUCA1A, TBC1D1, RPL26, COLQ, LAMA1, RBM12B-AS1, TRPC7, GFI1, NME8, HOXA11, MACROH2A1, CCDC33, SPAG8, AKAP3, HOXB8, LOC647070, IFNA6, TAS2R7, PLEK, ADAMTS13, RPS17, ERVMER34-1,
MFAP3L, TMEM120B, PRKACB, TRAK2, CARD9, RPE, APBB1IP, RFC1, SPATA31C2, RAB40C, WNT2B, RPS8, RXFP3, FOLR3, LOC100130331, RPS2P45, UBQLN4, TNFRSF8, GPX5, DIAPH2, LY6G6E, AOC4P, SLC5A12, ERC2-IT1, SYNM

Down-regulated or lower (300):
DCTPP1, PSMC3IP, BAD, NDUFA7, C1orf35, RRM1, DNM2, DNAJC9, ZFPL1, PNMA2, SZT2, GPR35, GABARAPL3, FANCC, MAP4K2, VHL, CEP192, PSMD7, GBA1LP, NFX1, CYP20A1, C1orf159, FMO5, PPM1F, XAF1,
CYTH1, ATF6B, SPIB, NAP1L4, SIGLEC8, GFM1, DMAC2, MIR9-1HG, SNRNP35, FAM66D, TGFB1, PSMB6, PLCB2, ATP1A3, ZNF787, CHAF1B, NAE1, CDCA8, CRTC1, RCE1, TRIB3, CTDP1, DPF2, EDN2, PHOX2B,
CDV3, CELSR3, ASTE1, SLC68A1, COX16, MTG1, SH3TC2, FHOD1, SETD4, DUX1, NUP107, ARFRP1, CIC, ETV7, CTC1, PPFIA3, SMURF1, RABIF, FXYD7, NUDT13, COPG1, IKZF4, SYNJ2, CTRL, PDE11A,
SAGE1, CDHR2, NDUFS1, MAP3K10, ALKBH1, PRKD2, THOC1, R3HDM1, VAMP4, TTPA, CDC25A, F12, SNX15, RRH, SLC35E3, ESRP2, CST8, CCDC71, ARHGAP33, MATN1, PPP1R3A, TFAP4, TTBK2, CACNG1, ARMC8,
SMYD5, IRS4, ITGB5, SLC5A5, KLHL28, CADM4, DYNC1LI2, NDST4, TMPRSS5, CAPN2, IMPG2, TTC13, BORCS8, ST7L, EXOC6B, TRDMT1, SEC24C, EPN1, KIF24, SRP19, TMEM185B, VN1R1, DLEC1, CD180, PIK3CD,
NT5DC2, AFG2B, LPCAT4, TMEM151B, DGKD, SLC6A16, FEN1, GRAMD4, C2orf72, CEP72, ITSN2, SNX4, LILRB3, OSBPL10, CDCP1, SMG6, INTS7, CUZD1, LRRC8B, RUNX2, SPSB3, DUSP5, ZNF155, ZWINT, FBXL2,
PACS2, SMAD4, DPAGT1, IGHD, RNF115, ANKRD26, GINS3, ELAC1, IBA57, ZDHHC6, H2AC14, IFT25, UBOX5, GHR, STK17B, TLX1, ZBTB14, IPO9, MARS1, EZH1, MEX3D, CNGB3, BRD7, KDM4D, UBQLN3,
SH3BP1, TCL1A, ZNF142, STOML2, TBC1D13, TYMS, INAVA, KLF5, POLE, METTL2B, GOSR2, SUZ12, PRR3, CAT, ANKRD34C, SLC35C1, ARF6, EML2, SHC3, RFC5, APTX, GMPS, BRD1, MED27, CCL13,
WNT8B, FCRL2, PSMB10, RMND5B, HDC, HMGA1, MOSPD3, EIF5B, GSTCD, KPNA3, CIAPIN1, MS4A5, STAT2, TELO2, ENG, IFNA7, LMO1, DDX28, IHH, KIFC1, MAP2K6, MARK4, PLIN2, ROS1, MTMR9,
RPS28, SLC35F5, WFS1, KCNK10, SASH3, NOC2L, CNTLN, KDM8, ALKBH4, CAPZB, ACADS, POGLUT1, GALR1, PNO1, TRIM48, DCHS2, HIVEP3, LTN1, PRSS21, CD37, HIPK1, WDR18, HMCES, MTNR1B, BCL2L2,
CACNA1S, SPHK1, DCAF15, MAP1S, SNRNP70, GNG4, PCSK5, GLI1, SMCP, LEPROTL1, CLASP2, RHOT2, LOC254896, VPS33A, EIF4G2, MGMT, TROAP, LEF1, GLRX3, FZR1, COA4, RNASE1, VASP, INTS14, RBL2,
TRAP1, SETD6, STEEP1, SEMA7A, NOX5, SLC17A5, IL16, TRAIP, RBM26, BRWD1, PCBP3, TWF2, RNF122, CCZ1B, CCSER2, ZNF813, ABI2, EGFL7, HIC2, PIK3C3, RFX3, CPT1A, POLDIP3, PLCXD1, CNTN6

Gene set: ULK2 knockdown 96h A549
